Gene list: CRCGN013_HEPG2_24H:I22
Species: Homo sapiens
Database: Harmonizome dataset Carcinogenome Chemical Perturbation Carcinogenicity Signatures
Description: 1h-1,2,3-benzotriazole 2.62 um perturbation at 24 h in HEPG2 (Carcinogenome)
Set type: small molecule perturbation
Association: gene-small molecule perturbation associations by differential expression of gene following small molecule perturbation
Measurement: gene expression by L1000 assay

Increased expression (12):
- GSTZ1 (glutathione S-transferase zeta 1)
- SQOR (sulfide quinone oxidoreductase)
- CEP57 (centrosomal protein 57)
- NUDT9 (nudix hydrolase 9)
- SNAP25 (synaptosome associated protein 25)
- GPER1 (G protein-coupled estrogen receptor 1)
- VGLL4 (vestigial like family member 4)
- CYB561 (cytochrome b561)
- TBP (TATA-box binding protein)
- CHN1 (chimerin 1)
- UAP1 (UDP-N-acetylglucosamine pyrophosphorylase 1)
- HSPA1A (heat shock protein family A (Hsp70) member 1A)

Decreased expression (17):
- IARS2 (isoleucyl-tRNA synthetase 2, mitochondrial)
- PCNA (proliferating cell nuclear antigen)
- PKIG (cAMP-dependent protein kinase inhibitor gamma)
- TRIB3 (tribbles pseudokinase 3)
- GNAS (GNAS complex locus)
- FGFR4 (fibroblast growth factor receptor 4)
- ST6GALNAC2 (ST6 N-acetylgalactosaminide alpha-2,6-sialyltransferase 2)
- GDF15 (growth differentiation factor 15)
- MAPK13 (mitogen-activated protein kinase 13)
- SLC7A5 (solute carrier family 7 member 5)
- CCNB2 (cyclin B2)
- MACF1 (microtubule actin crosslinking factor 1)
- NGRN (neugrin, neurite outgrowth associated)
- APOE (apolipoprotein E)
- HLA-DMA (major histocompatibility complex, class II, DM alpha)
- PRPF4 (pre-mRNA splicing tri-snRNP complex factor PRPF4)
- RGS2 (regulator of G protein signaling 2)
